Organism: Homo sapiens
Source: Harmonizome dataset CMAP Signatures of Differentially Expressed Genes for Small Molecules
Set type: small molecule perturbation
Association: gene-small molecule associations by differential expression of gene following small molecule perturbation
Measurement: gene expression by microarray

Increased expression (98):
ABCA7, ACOT11, ADAM22, ADAM8, AJAP1, ANGPT4, ASCL1, ATN1, BAIAP3, BICDL1, BLTP1, BTF3P11, C10orf95, CCNJL, CCR7, CD40LG, CEBPD, CLTA, CPA2, CPN2, CRYAB, CSNK1G1, DCBLD2, DDX28, DTX2,
ERCC2, F12, FBLN1, FGF8, FRMD1, FZD5, FZD9, GABRQ, GAD1, GJA8, GNAT2, GREB1L, HCN2, HDAC7, HMGN5, HOXC8, HSF1, HSPA6, IGSF6, IL18, KCNA5, KCND3, KLF1, LAT2, LEFTY2,
LYL1, MAFK, MED25, MLLT10, MYCNOS, MYL4, MYOZ1, MYT1L, NEDD4L, NEUROD1, NPFF, OPCML, OSGIN1, PCNX2, PDE4B, PDGFD, PKD1L1-AS1, POM121L2, PPP1R37, PSMB1, RAB3B, RALGAPA1, RETN, RIMS3, RSU1,
SCAND2P, SERHL2, SETBP1, SIPA1L3, SORBS2, SPARCL1, SPART, SPOCK2, TBXA2R, TCP11L1, THAP9, THOC5, TJAP1, TNFRSF10C, TOP3A, TRIM3, TSC2, TTLL4, TUBB7P, VAV2, VCX2, ZFP64, ZNF112

Decreased expression (99):
- ACADSB (acyl-CoA dehydrogenase short/branched chain)
- ACTG2 (actin gamma 2, smooth muscle)
- ADPRM (ADP-ribose/CDP-alcohol diphosphatase, manganese dependent)
- AKR1C3 (aldo-keto reductase family 1 member C3)
- AP1S1 (adaptor related protein complex 1 subunit sigma 1)
- B9D2 (B9 domain containing 2)
- C6orf47 (chromosome 6 open reading frame 47)
- CCDC186 (coiled-coil domain containing 186)
- CCRL2 (C-C motif chemokine receptor like 2)
- CENPO (centromere protein O)
- CEP97 (centrosomal protein 97)
- CIAO3 (cytosolic iron-sulfur assembly component 3)
- CIDEC (cell death inducing DFFA like effector c)
- CLBA1 (clathrin binding box of aftiphilin containing 1)
- CLCF1 (cardiotrophin like cytokine factor 1)
- CNGB3 (cyclic nucleotide gated channel subunit beta 3)
- DNAJC17 (DnaJ heat shock protein family (Hsp40) member C17)
- DNM3 (dynamin 3)
- DPY19L1P1 (DPY19L1 pseudogene 1)
- ECH1 (enoyl-CoA hydratase 1)
- EFNA3 (ephrin A3)
- EGFL7 (EGF like domain multiple 7)
- ERCC6 (ERCC excision repair 6, chromatin remodeling factor)
- ERN2 (endoplasmic reticulum to nucleus signaling 2)
- ETNK2 (ethanolamine kinase 2)
- FGF23 (fibroblast growth factor 23)
- FICD (FIC domain protein adenylyltransferase)
- FKRP (fukutin related protein)
- FLJ11710
- FOXC1 (forkhead box C1)
- GAMT (guanidinoacetate N-methyltransferase)
- GCNT2 (glucosaminyl (N-acetyl) transferase 2 (I blood group))
- GJA9 (gap junction protein alpha 9)
- GPX2 (glutathione peroxidase 2)
- H1-3 (H1.3 linker histone, cluster member)
- HMOX1 (heme oxygenase 1)
- HPS6 (HPS6 biogenesis of lysosomal organelles complex 2 subunit 3)
- IFT54 (intraflagellar transport 54)
- INCENP (inner centromere protein)
- KCTD17 (potassium channel tetramerization domain containing 17)
- LAX1 (lymphocyte transmembrane adaptor 1)
- LINC03124 (long independently transcribed non-coding RNA 3124)
- LOC100287590
- LZTS3 (leucine zipper tumor suppressor family member 3)
- MBTPS2 (membrane bound transcription factor peptidase, site 2)
- MRPL44 (mitochondrial ribosomal protein L44)
- MTCP1 (mature T cell proliferation 1)
- NALF1 (NALCN channel auxiliary factor 1)
- NCALD (neurocalcin delta)
- NEAT1 (nuclear paraspeckle assembly transcript 1)
- NEUROD4 (neuronal differentiation 4)
- PAFAH1B2 (platelet activating factor acetylhydrolase 1b catalytic subunit 2)
- PGR (progesterone receptor)
- PMCH (pro-melanin concentrating hormone)
- PREX2 (phosphatidylinositol-3,4,5-trisphosphate dependent Rac exchange factor 2)
- RASSF8 (Ras association domain family member 8)
- RFPL3 (ret finger protein like 3)
- ROBO3 (roundabout guidance receptor 3)
- ROM1 (retinal outer segment membrane protein 1)
- RPA4 (replication protein A4)
- RPL23AP32 (ribosomal protein L23a pseudogene 32)
- RUNDC3B (RUN domain containing 3B)
- SAMD9 (sterile alpha motif domain containing 9)
- SAYSD1 (SAYSVFN motif domain containing 1)
- SCG2 (secretogranin II)
- SLC17A5 (solute carrier family 17 member 5)
- SLC22A4 (solute carrier family 22 member 4)
- SLC34A2 (solute carrier family 34 member 2)
- SLC67A1-AS (SLC67A1 antisense RNA)
- SMARCD3 (SWI/SNF related BAF chromatin remodeling complex subunit D3)
- SMR3A (submaxillary gland androgen regulated protein 3A)
- SPATA2L (spermatogenesis associated 2 like)
- TAF5L (TATA-box binding protein associated factor 5 like)
- TFF2 (trefoil factor 2)
- TGFB1I1 (transforming growth factor beta 1 induced transcript 1)
- THBS3 (thrombospondin 3)
- TMA16 (translation machinery associated 16 homolog)
- TMEM53 (transmembrane protein 53)
- TNKS2 (tankyrase 2)
- TRIM36 (tripartite motif containing 36)
- TRMT2A (tRNA methyltransferase 2A)
- TSGA10 (testis specific 10)
- VASH1 (vasohibin 1)
- VCPIP1 (valosin containing protein interacting protein 1)
- VIM (vimentin)
- VIPR1 (vasoactive intestinal peptide receptor 1)
- YIF1B (Yip1 interacting factor homolog B, membrane trafficking protein)
- ZBTB22 (zinc finger and BTB domain containing 22)
- ZBTB44 (zinc finger and BTB domain containing 44)
- ZBTB6 (zinc finger and BTB domain containing 6)
- ZNF141 (zinc finger protein 141)
- ZNF204P (zinc finger protein 204, pseudogene)
- ZNF205 (zinc finger protein 205)
- ZNF34 (zinc finger protein 34)
- ZNF37BP (zinc finger protein 37B, pseudogene)
- ZNF442 (zinc finger protein 442)
- ZNF480 (zinc finger protein 480)
- ZNF711 (ZFX family zinc finger ZNF711)
- ZSCAN26 (zinc finger and SCAN domain containing 26)

Gene list: Prestwick-664-4737
